Organism: Mus musculus
Source: Enrichr library HDSigDB Mouse 2021
Set type: gene signatures collected for Huntington's disease research
Resource: https://www.hdinhd.org/

Genes (38):
Abhd14b Acad9 Adamts3 Cct6a Cfi Chd8 Cp Dennd5b Dnah11 Dsp Elavl2 Elavl4 Fbln5 Frmd6 Hnrnpm Inpp4b Itih1 Itpr1 Itpr3 Krt2 Lama4 Lgals3bp Lrp1 Ly6h Opcml
Pik3ip1 Plvap Pmch Ppargc1a Ppil2 Prrt3 Rabggta Reln Rnase4 Sema6d Sorl1 Spock1 Syne1

Set: Up-regulated Proteins In Cerebrospinal Fluid Of 5 Wk R6/2 Mice PXD004973
